Gene set: Htert-Hma Myometrial Forskolin Interleukin-1Β GSE134896 3
Species: Homo sapiens
Database: Enrichr library RNAseq Automatic GEO Signatures Human
Study: GSE134896
Set type: genes differentially expressed between conditions of a GEO RNA-seq study

Up-regulated or higher (250):
AARS1, AASS, ABCG1, ABTB2, ACAD8, ACTA2, ACTC1, ADARB1, ADPRHL1, AHR, ALDH1A1, ARID4A, ARRDC3, ASB2, ASNS, ATF3, ATOSA, ATP11A, ATP1B3, AVPI1, BCAS4, BDNF, BEST1, BMP6, BTBD3,
C1R, C1S, CA3, CASP9, CBX4, CCDC190, CD24, CD55, CDC14A, CDKN2B, CEBPD, CEP68, CGA, CH507-42P11.8, CHAC1, CHD2, CHD6, CHMP1B, CNN1, COL15A1, COL3A1, COL4A1, COL4A2, COL4A5, COL7A1,
CPA4, CREG1, CSGALNACT1, CSRP1, CTH, CXCR4, CYTL1, DACT1, DCHS2, DDIT4, DENND5B, DEPDC7, DEPTOR, DIO2, DISC1, DIXDC1, DLX2, DMBT1, DMD, DNAH17, DNER, DUSP1, DUSP10, DUSP4, EFEMP1,
EFNA1, ELP2, EPAS1, EPPK1, EPSTI1, FAM167A, FAM222A, FAM53C, FGF2, FYN, GABARAPL1, GALNT1, GBP2, GK, GOPC, GPAM, GPR183, GPRC5A, GRAMD1B, H2AC25, HBP1, HERC4, HES4, HSD17B6, HTRA1,
ID2, ID3, IER5L, IFRD1, IGFBP4, IGFBP7, IL11, IL6, INHBA, IRAG1, IRAG2, IRF2BP1, IRS2, ITGA1, ITPR1, ITPRIP, JMY, JPH2, KCNH1, KLF9, KLHL24, KNDC1, KRT17, KRT7, KRT80,
KYNU, LBH, LIMA1, LIMCH1, LMOD1, LUM, MAFK, MAML3, MAP7, MBNL2, MBP, MCTP2, MEGF6, MEST, MOCOS, MPZL2, MUC13, MYLIP, MYOCD, MYPN, NCOA7, NEGR1, NFE2L2, NFIL3, NFKB2,
NID2, NNMT, NOX4, NPC1, NR4A3, NTN4, NUAK1, OR2W3, OSBP2, PALLD, PBXIP1, PCDH18, PDE3A, PDE4B, PDE4D, PDE7B, PDZRN3, PER1, PHGDH, PID1, PIEZO2, PIK3IP1, PITPNC1, PKD1P6, PLD1,
PLEKHA2, PLN, PLOD2, PLSCR4, PLXDC2, PNRC1, PPP1R3C, PRKCE, PRKCZ, PRMT9, RAB30, RALGAPA1, RBBP8NL, RCSD1, REL, RELB, RFPL4A, RHOB, RND1, RNF150, ROCK1P1, RSRP1, SELENOM, SERPINE2, SESN3,
SGK1, SHC3, SHC4, SIDT2, SIM2, SIPA1L2, SIRT1, SLC25A4, SLC39A6, SLC3A2, SLC4A4, SLC7A5, SLITRK4, SMAD6, SMIM14, SMOC1, SORBS1, SQSTM1, STAT5B, SYNPO2, SYTL2, TENT5A, TENT5C, TFEB, TGFB2,
TGFBR1, TGIF1, THBS2, TM4SF1, TMEM132B, TMEM184A, TPM1, TRAF5, TRIM58, TSC22D1, TSC22D3, TSPYL2, TUFT1, TVP23A, TXNDC16, UNC5B, VMP1, WDR47, WNT5A, XBP1, ZBTB10, ZER1, ZNF331, ZNF844, ZRANB1

Down-regulated or lower (250):
EFHD2, NF2, ADAMTSL1, MB21D2, SLC4A7, CACYBP, FMNL3, LPXN, TSPAN14, ANXA1, NRP1, ANK3, ADTRP, SOAT1, CSF2, RASA3, IL1B, GREM1, LPAR1, GPR176, STC1, SKA3, DHCR24, CORO2B, SCG5,
FEN1, DCBLD2, DIRC3, RIN2, STYK1, PTMA, CLDN14, TNS3, COL13A1, TBC1D1, CORO1C, POLR3G, SLC8A1, LRRC8C, ITGA6, TCF19, VDAC1, BCL2L1, NLRP3, KPNB1, MPP4, ELOVL6, INSYN2B, ADAMTS1, UBASH3B,
IL1A, TBC1D2, DUSP6, C2CD2, AOX1, MGLL, G0S2, PANX1, TUBA1C, LDLR, ARHGDIB, GPAT3, ARHGAP22, ETS1, RAB3B, DOK5, LRRC38, PRRX1, ITGA4, ELOVL1, SELENOT, SP140, CDV3, ATP8B1, EVA1A,
PSMD2, KIAA1549L, SCFD2, DOCK4, PLP2, GNPNAT1, SPRY2, MMP14, FERMT1, ASPH, CCL3, PALM2AKAP2, NRG1, RALB, PXN, SPATS2L, MSANTD3, S100A16, HSPD1, TRHDE, FGF1, GINS3, SLC9A7, TMCC3, CAPN2,
HHIP, NABP1, ANAPC13, SH2B3, FRMD6, SERPINE1, CTSC, SCRN1, CD44, TPM3, TUBA1B, CD9, PKIA, SERPINB2, SMURF2, CNIH3, TRAK1, CCND1, TMEM200A, TGFBR2, SNCAIP, SSR3, LAMC2, STEAP1, CCDC80,
RFTN1, ARSJ, LRRC59, HMGA1, SPTLC2, SMAGP, TRPV2, SLC43A3, SMS, ENC1, ZWINT, SYNE3, PPP1R14B, ECI2, MACIR, PPIF, SH3BP5L, AMOTL1, CLEC2B, PDP1, SNRPD1, ESM1, HECW2, CDC42, EIF5A,
TMEM154, NCEH1, E2F7, C1orf21, LOX, SACS, FGF5, SAMD3, ALPL, CLMP, FYB1, VEPH1, RHOC, KLF6, SYNJ2, DUSP5, BCCIP, PNP, PRSS3, MBOAT2, RAN, NAV3, PLAUR, GLTP, SEMA7A,
BRI3, PODXL, ITGA3, SPRY4, FLNC, PA2G4, HAS2, ANGPTL4, PLXNA2, SDC1, ADAM19, CCBE1, PLEK2, FRMD4A, NAA50, BCL2A1, FOXD1, JPT2, CLDN12, TSPAN5, HSPA8, GBP3, PAICS, CLIC1, ARHGAP18,
FARSB, NTNG1, MAPKAPK3, EMP1, RPSAP52, ABCE1, NUP50, AC008522.1, OXTR, PHACTR2, HSPE1, TMEM171, CXCL5, MEAK7, ITGA2, SLC20A1, RGMB, FAM180A, STARD4, BMAL2, VIM, UHRF1, CSF3, TMSB4X, ELK3,
FDPS, CASP3, CHML, PLAU, TMEM158, LCP1, RGS4, STEAP3, SRPK1, PTPRN2, HMGA2, RAC2, CEP170, STK39, DKC1, WNT5B, VEGFC, ANTXR2, ERRFI1, KITLG, F2RL2, MSN, TMBIM1, C3orf52, SERPINB7
